# CRCGN012_HEPG2_24H:H22

Organism: Homo sapiens
Source: Harmonizome dataset Carcinogenome Chemical Perturbation Carcinogenicity Signatures
Set type: small molecule perturbation
Association: gene-small molecule perturbation associations by differential expression of gene following small molecule perturbation
Measurement: gene expression by L1000 assay

bisphenol-a 4.95 um perturbation at 24 h in HEPG2 (Carcinogenome)

Increased expression (30):
CSK, TIAM1, CHN1, INPP4B, ADRB2, CBR3, CHMP6, STIMATE, ATP11B, ADGRE5, NUDT9, PRR15L, STK10, MYLK, UBQLN2, KLHL9, RXYLT1, GPER1, SFTPB, DYRK3, IKBKE, FMOD, CYCS, PPIE, HOOK2,
PAFAH1B3, CHEK2, SLC35H1, ORC6, FRZB

Decreased expression (23):
- IARS2 (isoleucyl-tRNA synthetase 2, mitochondrial)
- LDHD (lactate dehydrogenase D)
- PCCB (propionyl-CoA carboxylase subunit beta)
- CCDC86 (coiled-coil domain containing 86)
- MRPS2 (mitochondrial ribosomal protein S2)
- CHMP4B (charged multivesicular body protein 4B)
- POLR2I (RNA polymerase II subunit I)
- CDC20 (cell division cycle 20)
- FGFR4 (fibroblast growth factor receptor 4)
- BLCAP (BLCAP apoptosis inducing factor)
- MAPK13 (mitogen-activated protein kinase 13)
- FAIM (Fas apoptotic inhibitory molecule)
- SNX11 (sorting nexin 11)
- PECR (peroxisomal trans-2-enoyl-CoA reductase)
- MAP7 (microtubule associated protein 7)
- RBM42 (RNA binding motif protein 42)
- ATP6V1D (ATPase H+ transporting V1 subunit D)
- LGMN (legumain)
- ARID5B (AT-rich interaction domain 5B)
- SESN1 (sestrin 1)
- USH1C (USH1 protein network component harmonin)
- NLK (nemo like kinase)
- RIMBP2 (RIMS binding protein 2)
